Binimetinib_NCI-H460
Homo sapiens, Harmonizome dataset Tahoe Therapeutics Tahoe 100M Perturbation Atlas

Binimetinib perturbation in NCI-H460 cell line (Tahoe Therapeutics)

Set type: drug perturbation
Association: gene-drug perturbation associations by differential expression of gene following drug perturbation
Measurement: gene expression by RNA-seq

Increased expression (100):
PM20D1 COL5A2 FN1 NAMPT KYNU MYOF PDE4D COL8A1 HSP90B1 RASSF8 DST SAMD4A PTEN BASP1 DGKD ZEB2 AGTPBP1 CD109 CANX ERRFI1 TNFAIP3 EEF2 NR4A3 PDE10A EZR
PCBP2 TMX4 ZC3HAV1 ELL2 XYLT1 ENO1 TBXT CYP1B1 LIMCH1 MAP7 TGFBI P4HB BNIP3 NPM1 SCD TXNRD1 SPTBN1 NEK7 IL6 CACNA2D3 LAMA1 IGFBP3 SLC44A1 ANXA1 ATAD1
SMOC1 PDIA6 SLC2A3 OLFML2A P4HA1 NR4A1 HERC4 PLEKHA5 CRIM1 PAG1 HSPA5 RBMS3 RPL3 PDE1A APLP2 CALR SNCA HSPA9 COPA USP9X EPHA5 NTN4 TGFBR1 CHL1 PCDH15
HNRNPU TXNIP PDIA3 WARS1 SMYD3 ANK3 FLRT2 NR4A2 ESYT2 TMTC2 CTIF PALLD SOD2 PRKAR1A PBX1 PABPC1 MPP2 DDX60 DSCAM NFX1 MDM2 ARIH1 GIGYF2 DDIT4 FOS

Decreased expression (100):
- PSD3 (pleckstrin and Sec7 domain containing 3)
- NRCAM (neuronal cell adhesion molecule)
- EFNA5 (ephrin A5)
- PITPNC1 (phosphatidylinositol transfer protein cytoplasmic 1)
- DOCK4 (dedicator of cytokinesis 4)
- SPOCK1 (SPARC (osteonectin), cwcv and kazal like domains proteoglycan 1)
- DCBLD2 (discoidin, CUB and LCCL domain containing 2)
- CDH13 (cadherin 13)
- CD55 (CD55 molecule (Cromer blood group))
- TFPI2 (tissue factor pathway inhibitor 2)
- PCBP3 (poly(rC) binding protein 3)
- SEMA3A (semaphorin 3A)
- CXCL8 (C-X-C motif chemokine ligand 8)
- TMSB10 (thymosin beta 10)
- ADAMTS6 (ADAM metallopeptidase with thrombospondin type 1 motif 6)
- NALF1 (NALCN channel auxiliary factor 1)
- MAML3 (mastermind like transcriptional coactivator 3)
- GRAMD1B (GRAM domain containing 1B)
- NPAS2 (neuronal PAS domain protein 2)
- AGAP1 (ArfGAP with GTPase domain, ankyrin repeat and PH domain 1)
- RTN1 (reticulon 1)
- HSP90AA1 (heat shock protein 90 alpha family class A member 1)
- GLIS3 (GLIS family zinc finger 3)
- TPT1 (tumor protein, translationally-controlled 1)
- RPS24 (ribosomal protein S24)
- CREB5 (cAMP responsive element binding protein 5)
- EPB41L3 (erythrocyte membrane protein band 4.1 like 3)
- PTPN12 (protein tyrosine phosphatase non-receptor type 12)
- RPLP1 (ribosomal protein lateral stalk subunit P1)
- THSD4 (thrombospondin type 1 domain containing 4)
- PRKN (parkin RBR E3 ubiquitin protein ligase)
- TM4SF1 (transmembrane 4 L six family member 1)
- SLC39A8 (solute carrier family 39 member 8)
- RPS6 (ribosomal protein S6)
- TFPI (tissue factor pathway inhibitor)
- STC1 (stanniocalcin 1)
- RPL26 (ribosomal protein L26)
- NCKAP5 (NCK associated protein 5)
- RPL35A (ribosomal protein L35a)
- VIM (vimentin)
- ADARB2 (adenosine deaminase RNA specific B2 (inactive))
- RPL12 (ribosomal protein L12)
- SLC7A2 (solute carrier family 7 member 2)
- ESM1 (endothelial cell specific molecule 1)
- NHSL1 (NHS like 1)
- RPL34 (ribosomal protein L34)
- TBC1D8 (TBC1 domain family member 8)
- HNRNPA2B1 (heterogeneous nuclear ribonucleoprotein A2/B1)
- FRMD4B (FERM domain containing 4B)
- CXCL1 (C-X-C motif chemokine ligand 1)
- RPS21 (ribosomal protein S21)
- RGS2 (regulator of G protein signaling 2)
- COL4A5 (collagen type IV alpha 5 chain)
- EPHA4 (EPH receptor A4)
- RPL9 (ribosomal protein L9)
- GDA (guanine deaminase)
- ITGA2 (integrin subunit alpha 2)
- PHLDA1 (pleckstrin homology like domain family A member 1)
- RPS8 (ribosomal protein S8)
- CALM1 (calmodulin 1)
- RPS19 (ribosomal protein S19)
- MAP3K20 (mitogen-activated protein kinase kinase kinase 20)
- NT5E (5'-nucleotidase ecto)
- LSAMP (limbic system associated membrane protein)
- PLCB1 (phospholipase C beta 1)
- CDK17 (cyclin dependent kinase 17)
- GBE1 (1,4-alpha-glucan branching enzyme 1)
- RPL19 (ribosomal protein L19)
- NHS (NHS actin remodeling regulator)
- RPLP0 (ribosomal protein lateral stalk subunit P0)
- RPS4X (ribosomal protein S4 X-linked)
- TRIO (trio Rho guanine nucleotide exchange factor)
- RPL38 (ribosomal protein L38)
- IMMP2L (inner mitochondrial membrane peptidase subunit 2)
- CAPN2 (calpain 2)
- SERPINE2 (serpin family E member 2)
- SHANK2 (SH3 and multiple ankyrin repeat domains 2)
- BCAR3 (BCAR3 adaptor protein, NSP family member)
- DHX9 (DExH-box helicase 9)
- S100A10 (S100 calcium binding protein A10)
- LAMB1 (laminin subunit beta 1)
- CNOT2 (CCR4-NOT transcription complex subunit 2)
- RPL11 (ribosomal protein L11)
- RPL32 (ribosomal protein L32)
- SRGN (serglycin)
- GPRIN3 (GPRIN family member 3)
- HMGB1 (high mobility group box 1)
- MTAP (methylthioadenosine phosphorylase)
- CD44 (CD44 molecule (IN blood group))
- ITGB5 (integrin subunit beta 5)
- TAF1D (TATA-box binding protein associated factor, RNA polymerase I subunit D)
- AP1S3 (adaptor related protein complex 1 subunit sigma 3)
- UNC5D (unc-5 netrin receptor D)
- RPS28 (ribosomal protein S28)
- PDE4B (phosphodiesterase 4B)
- LRRFIP1 (LRR binding FLII interacting protein 1)
- DOCK5 (dedicator of cytokinesis 5)
- PLAUR (plasminogen activator, urokinase receptor)
- RPLP2 (ribosomal protein lateral stalk subunit P2)
- RPL35 (ribosomal protein L35)
